Modules of co-essential genes from genome-wide CRISPR screens of cancer cell lines (Wainberg and others, 2021)
Organism: Homo sapiens

Module 1640 (enriched for desmosome): ATP9B, CAV2, DSC2, MICU3, SH3D19
Module 1641: DDX60L, DENND2D, MMP10, PVRL1, SH3YL1, SYT9
Module 1642 (enriched for thyroid gland development): CCDC159, HMMR, PRKAB1, RAPGEF3, SHH, SLC48A1
Module 1643 (enriched for iron ion homeostasis): CALCRL, GRB14, OSR1, RAPGEF4, RUNDC3B, SAMD9, SHISA6, STEAP1, STEAP4
Module 1644 (enriched for ATP metabolic process): ABRACL, ARHGAP18, DYNLT1, ENPP1, ENPP3, FBXO30, GRM1, HDDC2, LAMA2, MOXD1, NKAIN2, OLIG3, OR2A4, PTPRK, RSPO3, SAMD3, SHPRH, SLC22A16, SMLR1, STX11, TAAR2, TAAR6, TCF21, TPD52L1, VNN1
Module 1645: CLPTM1L, ESRRB, FGF23, KRT12, PTCHD2, PXMP4, SIGLEC6, TTLL6
Module 1646: ARHGEF40, CDH24, PBX2, SLAIN1, TPPP2, ZC2HC1C, ZSCAN16
Module 1647 (enriched for bile acid and bile salt transport): ABCB11, AGAP1, BBS5, PLB1, SLC10A2, TARSL2, TEF
Module 1648 (enriched for protein dimerization activity): ANKMY1, ANO7, BRI3BP, CH25H, EBF2, ESPNL, FARP2, GAL3ST2, GPC1, HES6, KLHL30, PRLH, SLC18A1
Module 1649 (enriched for ATP metabolic process): CLVS2, ENPP1, ENPP3, FABP7, HEY2, HTR1E, IFNGR1, IL22RA2, KIAA1919, MCHR2, METTL24, MOXD1, MTFR2, NKAIN2, OLIG3, OR2A4, PDE7B, PHACTR2, PRSS35, SAMD3, SCML4, SGK1, SLC18B1, SLC22A16, SLC35F1, SOGA3, STX11, TAAR2, TAAR6, TCF21, TPD52L1, TRAPPC3L, VNN1, ZUFSP
Module 1650: C15orf32, GPCPD1, IGFBP4, OR2F1, RACGAP1, SLC1A1
Module 1651: ADAMTS14, CISH, NSF, SLC22A14, SLC35D3, SPINK6, ZNF212
Module 1652: ASCL2, C11orf21, MRGPRE, SLC22A18AS, TNNI2, TSSC4, ZWINT
Module 1653 (enriched for ATP metabolic process): ABRACL, ENPP1, ENPP3, EPB41L2, GPRC6A, IFNGR1, METTL24, MOXD1, MTFR2, NKAIN2, NMBR, NT5DC1, OLIG3, OR2A4, PDE7B, PRSS35, RSPO3, SAMD3, SLC22A16, SLC22A3, SLC35F1, SMLR1, SOGA3, STX11, TAAR6, TAAR8, TCF21, TPD52L1, TRAPPC3L, VNN1, ZUFSP
Module 1654: ARHGEF10L, BLNK, C2orf91, C3orf14, FCRLB, ICAM4, SLC25A12
Module 1655 (enriched for intrinsic apoptotic signaling pathway in response to endoplasmic reticulum stress): BET1L, BRSK2, SLC25A18, SLC25A22, SMYD1
Module 1656: C5AR1, HPR, PNMAL2, PXDN, SLC25A4, SORBS2, SULT2A1, ZNF541
Module 1657 (enriched for lamellipodium membrane): CPXM1, DPP4, PCDHGA7, RNF150, SLC28A1, TMEM100
Module 1658 (enriched for canonical glycolysis): ALDOA, BSG, ENO1, GAPDH, GPI, HK2, PFKP, PGAM1, PGD, PGP, PKM, RPE, SLC2A1, TKT, TPI1
Module 1659: HELZ2, HOXA6, SFRP4, SLC2A13, SNAI3, TLDC1, ZSCAN31
Module 1660: ARHGDIB, ATXN1, C14orf39, KBTBD8, MAEL, SLC30A6, SMCO3, TAS2R9
Module 1661 (enriched for cyclin-dependent protein serine/threonine kinase activity): CCNK, CDK10, CDK12, SLC35A4, TMPRSS4, TTC14
Module 1662 (enriched for nucleosome): ALDH5A1, CD83, CDKAL1, DCDC2, DTNBP1, EDN1, EEF1E1, ELOVL2, GCM2, GCNT2, GFOD1, GPLD1, HIST1H1T, HIST1H4A, HIVEP1, KDM1B, MAK, MBOAT1, MCUR1, NEDD9, NRSN1, PRL, RNF182, SCGN, SLC17A2, SLC17A4, SLC35B3, SMIM13, SYCP2L, TBC1D7, TFAP2A, TMEM14B, TMEM170B, TPMT
Module 1663 (enriched for Wnt-protein binding): DVL1, FZD5, GPX7, LRP5, RNF146, SLC35D1, SMIM12, WLS
Module 1664 (enriched for RNA catabolic process): HES6, NIPSNAP3A, PRR13, SIDT2, SLC35E2, YPEL4
Module 1665 (enriched for cell surface): ADAMTSL4, APOA2, AQP10, ARHGAP30, ARHGEF11, ATF6, BGLAP, C1orf61, CD1B, CD1D, CD1E, CD5L, CIART, CLK2, CTSK, DCST1, DCST2, DEDD, EFNA4, ETV3L, FAM189B, FAM63A, FCRL1, FCRL3, FCRL4, FCRL5, GABPB2, GBA, GPA33, GPATCH4, HAPLN2, HDGF, HFE2, HIST2H2AB, IL6R, INSRR, ITLN2, LYSMD1, MUC1, NES, OR10J5, OR6K2, PAQR6, PBXIP1, PCP4L1, PEAR1, PKLR, PVRL4, RAB25, RFX5, RRNAD1, RUSC1, RXFP4, S100A12, S100A2, S100A9, SCAMP3, SELENBP1, SEMA4A, SHE, SLAMF1, SLC25A44, SV2A, SYT11, THBS3, TMEM79, TNFAIP8L2, TRIM46, TSACC, TTC24, UBQLN4, VANGL2, ZNF687
Module 1666 (enriched for focal adhesion assembly): LMAN2, SLC35G6, TRIP6, USP4, WBP1L
Module 1667 (enriched for chromatin): ABHD3, ESCO1, ESCO2, GREB1L, LIPI, SLC39A12, TLE6
Module 1668 (enriched for sulfotransferase activity): SLC52A3, SULT2A1, SYCE1, SYNPO, TUFT1
Module 1669: CNN2, DHX58, ENPP1, NCKAP5L, RHBDF2, SLC5A12, SNRNP35
Module 1670: C15orf39, HMGXB3, SLC5A6, TPSAB1, ZFP69, ZNF527
Module 1671 (enriched for synaptic transmission, cholinergic): ARL2BP, LRRC37A2, MON1B, SLC5A7
Module 1672 (enriched for positive regulation of pri-miRNA transcription by RNA polymerase II): C1QL4, PDGFB, PHF10, SLC6A16, SUSD4, TMEM88B
Module 1673 (enriched for establishment of mitotic spindle orientation): DYNC1LI1, DYNC1LI2, NDE1, PAFAH1B2, SLC6A19, SLCO2B1
Module 1674 (enriched for regulation of transcription by RNA polymerase II): A1BG, ACR, ANHX, C8orf33, CHAMP1, DIP2A, MZF1, PRMT2, RABL2B, S100B, SLC27A5, TRIM28, ZBTB45, ZNF10, ZNF132, ZNF135, ZNF324, ZNF324B, ZNF446, ZNF497, ZNF596, ZNF672, ZNF891, ZSCAN22
Module 1675: ALPI, FRMD8, OR52B2, SLC39A3, SMCP, SMIM24, SYT9, ZNF214
Module 1676: CAMKV, CPEB2, GPR78, SMIM4, TRIM35, TWF2, VIM
Module 1677 (enriched for lysophospholipase activity): CGN, PDE5A, PLA2G4B, RAX2, SMIM8, ZBTB46
Module 1678 (enriched for mitotic spindle pole): BCCIP, BMS1, EIF3A, GBF1, MMS19, NOC3L, PDCD11, SMC3, SMNDC1, SUPV3L1, TAF5
Module 1679: C1orf186, FAM71A, MARC1, PTPN7, RAB4A, SMPD1, TATDN3, TTC13, UTF1
